Uninfected Porcine Rotavirus Porv GSE156219 3
Homo sapiens, Enrichr library RNAseq Automatic GEO Signatures Human

Study: GSE156219
Set type: genes differentially expressed between conditions of a GEO RNA-seq study

Up-regulated or higher (250):
MT-ND4, UPF3B, UBR3, RAD50, RGPD8, NKTR, MT-ND5, GOLGB1, MAP3K2, SLC36A4, DICER1, U2SURP, LUC7L3, RBM39, ZNF254, TEAD2, ZNF33B, SMARCAD1, ATRX, RSRC2, MAP1B, FAM227A, GCC2, BP-21264C1.1, ZDBF2,
DOCK11, SRSF10, PIK3C2A, PPM1D, RP11-124L9.2, ARL5B, BMS1P1, RPS27L, ALCAM, HSP90B1, INTU, SMC4, CEP135, ZNF678, ZNF577, DTWD1, GAS1, ARHGAP5, ATM, TTC14, TBK1, PRPF40A, KLF6, EPS8L2, ABCA5,
BLOC1S2, ZNF292, CPLANE1, SVIP, PPIG, RBM25, SREK1, HSPA4L, ZNF268, NIPBL, THOC2, CEP126, ASCC3, TIA1, KIF14, HNRNPH1, CCDC90B, GABRE, GEN1, ARID4A, TFPI, CCDC14, BAX, DSC3, TBC1D32,
ANKRD36C, ZNF260, N4BP2, ZNF471, SMG1, MDM4, MOSPD1, ABITRAM, ZNF780B, YTHDC1, ZNF33A, ATXN3, SMCHD1, PCLO, NECTIN4, FAR1, C11orf96, KITLG, KTN1, NUCB2, ERGIC2, HMGCS1, CDKN1A, MYSM1, IFT80,
CCNL2, CEL, CD2AP, CASP8AP2, VPS13C, RB1CC1, CEP85L, SLK, EXOC5, TCEAL9, IKBIP, USP53, STXBP3, PCMTD1, CCDC82, INPP5D, ZNF431, SMC6, SCYL2, HSPH1, TUT7, BRIP1, CREB5, ISCU, SESN1,
NBN, CCAR1, CHD9, ARMCX3, OGT, ZMYM2, BLTP1, ARFGEF1, ANKHD1-EIF4EBP3, RANBP2, CWC22, ATP5MG, VCAN, TRMT13, TASOR, ADAMTS1, AEN, HERC2P2, DST, VPS13A, SYTL2, RRM2B, CCPG1, MED13, ROCK1,
ZNF43, EMP1, TIGAR, OPA1, TMF1, UFL1, SENP6, KIF18A, KMT5B, ERCC6L2, CIP2A, STAG2, CDC42BPA, DZIP3, WASH5P, CEP162, NUPR1, USP47, UACA, CLIP1, SMC5, FNBP4, RASA1, GOLGA8B, GOLGA8A,
ZNF195, GOLGA6L5P, AP000769.1, KANSL1L, PIDD1, SUGT1, RSF1, ZNF441, SMC3, MAP9, ZNF711, MIS18BP1, RICTOR, CCDC18, LIFR, PNN, PNISR, SSX2IP, FER, ZNF675, PGM2L1, CUL5, SLC25A46, KLHL24, PANK3,
TTC3, AHSA2P, DNAJB14, ARID4B, SMG1P4, FSD1L, PPP1R12A, FNBP1L, KIF5B, ZNF655, MDM2, ARL17A, GRHL3, TP53INP1, SPATA18, SLC38A2, BX004987.1, ZNF845, PGAP1, BAZ2B, SPINK5, PTCHD4, ISG15, AGAP9, SRSF11,
ZMAT3, BAZ1A, NAB2, FBXO22, TCEAL4, ZNF654, CCDC144BP, LYST, ATAD2B, PCF11, PIK3CA, ASPM, DMTF1, ANXA1, ZNF644, ZFYVE16, PPP4R3A, GADD45A, CLK4, EDA2R, UQCRB, RBM41, BRD10, TMTC3, BBX

Down-regulated or lower (250):
ABCA2, ACTN1, ADAP1, ADCY9, ADGRE5, AHRR, AKAP12, ALPG, AMBN, AMFR, AMOTL1, ANKRD33B, ANXA6, AP2B1, APLP2, ASF1B, ATP2A2, ATP9A, B2M, B4GALT5, BMF, BTBD2, C1QTNF1, CA8, CABLES1,
CACNA1H, CAVIN1, CCBE1, CD81, CDC25B, CDCA7L, CDON, CDT1, CDX2, CELSR1, CGNL1, CH17-296N19.1, CHAF1A, CHRDL1, CKAP4, CLDND1, CLSTN1, COL4A6, COPG1, CORO2B, CPE, CPOX, CREB3L2, CSRP2, CTNNA1,
CYP1A1, CYP1B1, DBP, DEPP1, DGCR2, DHFR, DHRS3, DIAPH1, DIPK1B, DLX2, DNAJC22, E2F2, EDC3, EHD4, EIF3B, EIF3C, EIF4G1, ELF3, EMC1, EPB41L1, ERLIN1, EXOC3, EXT1, EZR, FADS3,
FAM156B, FASN, FBN1, FEN1, FLNB, FOXF2, FOXK1, FTH1, GALNT2, GANAB, GMPR, GNA12, GPC3, GPRC5A, GRN, GXYLT2, H2AX, H2BC21, HADHB, HES1, HEY1, HNRNPF, HOXA5, HSPG2, IDH2,
IER3, IFT140, IGF2BP1, IQSEC1, IRF2BPL, IRX3, ITM2C, ITPR3, JAM3, JARID2, JUP, KBTBD11, KIAA0319L, KIT, KLF9, KREMEN1, KRT17, KSR2, LAMC1, LGALS3BP, LIMD1, LMNB1, LRP5, MAF, MAGED1,
MAP2K3, MAP3K8, MCM2, MCM3, MCM4, MEGF6, MID1IP1, MLXIP, MN1, MRC2, MTHFD1, MYADM, MYBL2, MYC, MYH9, MYO10, MYOF, NAT10, NCAPD2, NDRG1, NEK6, NFE2L1, NOTCH2, NOTCH3, NPTX1,
NR2F1, NUCB1, NUP210, NUP62, OAS3, OTULINL, P4HA1, PAM, PAMR1, PANK4, PAQR8, PBX1, PC, PCDHGC4, PDPN, PFKM, PHLPP1, PIEZO1, PIK3R2, PLAT, PLOD1, PNPLA2, PODXL2, POLR2A, PRCP,
PRKCSH, PRMT2IP, PRRC2B, PRSS23, PSAP, PTBP1, PTGR3, PXDN, QPCT, RARG, RASA3, RDH10, RGS16, RIPK4, RNPS1, RP11-1275J23.3, RPL7L1, RPRM, RPTOR, RREB1, RRM2, RTL6, RUNX1, SDK1, SDK2,
SECTM1, SERPING1, SF3B3, SFXN3, SHISA2, SIPA1, SLC16A3, SLC1A1, SLC1A5, SLC20A1, SLC23A2, SLC29A2, SLC2A3, SLC31A2, SLC44A2, SLC6A6, SLC7A1, SLC7A5, SLIT2, SMARCD2, SMC1A, SORL1, SPARC, SPTLC2, SRSF2,
TEDC2, TGM2, TGOLN2, TIPARP, TK1, TKT, TLN1, TMBIM6, TMEM131L, TNNT3, TPRA1, TPX2, TRAM2, TRAP1, TRAPPC5, TRIM29, TRIO, TSHZ1, TUBB, UHRF1, UNC5C, USP11, VIPR1, ZHX2, ZIC2
